Gene set: RIPK1
Species: Homo sapiens
Database: Harmonizome dataset CM4AI KOLF21J CRISPRi Gene Perturbation Atlas
Description: receptor (TNFRSF)-interacting serine-threonine kinase 1.  (NCBI Entrez Gene Database, 8737)
Set type: gene perturbation
Association: gene-gene perturbation associations by differential expression of gene A following perturbation of gene B
Measurement: gene expression by RNA-seq

Increased expression (305):
BRDT PABPC1L2A ADAM20 DLK1 AZU1 RELN PCDHB9 AGAP2 GRAP IGFL3 CTRL FAM177B SLC22A11 ARHGDIG F10 CFHR4 TMPRSS11D CXCR6 PCDHB10 SUN3 TAS2R5 RHOJ C1orf105 FYB2 ACOT1
SPACDR UPK1B BTK LILRA4 HTR6 SLC26A4 SFTPB GPR55 USP26 COLEC10 FAM180A SLC6A4 PTGER1 SBK3 CRX KCNE1 TNS4 C9orf152 GJA4 TDRD9 CXCL2 FAM90A26 RNF17 ABCC9 GCKR
FXYD2 OR8A1 GLYAT HORMAD1 HORMAD2 MSC OR2J2 PGBDF OSGIN1 CCDC142 GJB4 AFM CXorf65 OR2B6 TMEM151A BSND CABP4 CX3CL1 TMEM176A NRROS TINAGL1 BRINP3 PCDHB4 ARSF CA6
TAS2R1 VSTM2A NTRK1 LOC124900192 RD3 KRT86 FIMP1 PKD2L1 SLC2A9 APOBEC3H OR1C1 SAG TTR ZNF441 OR51M1 GATA2 RBL2 AANAT CLDN14 ZNF593OS H4C15 H3C14 SMIM35 H3C3 IQCN
SEPTIN12 RTL5 BLTP1 STAT4 OTOA RAG2 MLANA MS4A5 RNF183 CCR6 AMBP NXPE4 NXPE1 VIT TMIE WDR38 PRB3 RAB44 ATP13A4 CPNE5 FRMD7 PTP4A1 ULBP1 C10orf67 DLK2
COX8C WNT9B NPIPB8 LRRC71 ARHGAP15 IL1R1 BLNK CACNG2 S100B SH3TC1 TLR4 P2RY2 TGM1 CARNS1 TEX12 ANKS4B CROCC2 CYP26B1 CARD9 CYP2C18 CDK20 ZNF843 CYP2C19 MLC1 HHIPL2
TSKS CACNA2D4 IL17REL TRPM8 ABCB1 PTPN22 TBX10 SHOX FZD1 KCNA6 CALHM1 ERICH6B GSTT2B SLC7A9 ARR3 JAKMIP1 CDHR4 MR1 NIM1K SLC52A1 AGR2 KIF4B TEKT1 WNT7B GPR50
CYS1 EBF3 CLEC4D CYSLTR1 ANKRD55 FAM229A LAMB3 MGP ABCA4 SPAG6 KCNA7 KIAA1755 SERPINB5 KRTAP5-2 RASA4 CLEC18B PTGS1 TTLL2 APOBR RAD9B UPK1A HBM LRRC24 TEX26 TTC24
ATOH1 NYX ACRBP DMRT1 CD34 MRGPRX3 NRGN CACNG3 NR5A1 PRSS38 CDC14C PRSS33 LDLRAD2 HIGD1C F13B GPT LOXHD1 NKX6-3 PODN LEKR1 PIRT CPED1 FYTTD1 DNAL4 PCDHB3
ADGRV1 CACNA1A DZIP3 SEC24C PTBP1 ADRA2B L2HGDH MARS1 SMIM11 TMEM178B JADE3 NCOA2 SLC7A5 CDH9 IFI16 TMEM81 TMEM139 FOXJ1 SLC1A6 SPOCK1 ITGB8 AGMO TBC1D8 PAICS SFN
YLPM1 ODC1 C1S ZNF878 HTATIP2 PNMA5 OVOL1 NRAS TAF7 C1orf210 ICAM3 OPN1SW ZNF396 CNGB3 LRRC42 HDAC9 PLEKHB2 PTGER3 HELQ CLDN6 MARK1 PTRH2 SCMH1 XIAP UNC45A
HLCS PSME4 MCM7 PTGFRN KRABD2 KRT19 RPS19 MYO5A IRS1 NBAS SYK CELF1 SEPTIN8 NPAS1 PRKAR2B AP1G2 MARS2 PRKCE TCF7L2 MED10 UBE2G2 SEZ6 PBX2 DCXR ZNF782
RPS17 UBE2R2 WAC BOLL PCDHB5

Decreased expression (128):
BRICD5 ASMT CFAP43 TP53TG5 ELL3 LIME1 RWDD3 RSPH10B2 CALHM2 LPO LRP1B CRHR1 PON3 SOWAHB CLCNKB ADAM33 PLGLB1 LCN15 MYO7A OR9Q1 HMX2 GJA5 FAM3D CATSPER4 ULBP3
ADH6 FGF8 PANO1 FMO3 SPATA12 THSD1 MINAR2 H4C12 XKRX ATP10B MAP6 LOXL4 PIEZO1 SVOP CYSRT1 TPTE2 CRHBP INSM1 GAB3 TRAPPC2B LRRTM2 SERTAD1 TTLL11 C19orf84 ACSL1
DPH1 METTL5 ARHGAP45 ZNF775 ZNF800 ACAD9 ANKRD44 AHI1 PPM1D PROM1 SPDYE3 AK1 TTK ARHGEF26 TM2D2 AHSA1 MAML3 WNT5A RIPK1 CLDN15 PYY PCDH10 ZNF425 CDIP1 GRSF1
PTMA BRI3 MRFAP1L2 BTBD2 SS18L2 TDRD1 ZNF112 ARID4B SLCO1B1 ZFP91 PLCH1 PARP10 MROH7 SLC9A8 PPID RAB24 KCNE5 MSH4 SUSD4 SHKBP1 RBP2 SPDYE12 FAM114A1 NADK STAMBP
TRPM4 CLK4 HAGH KGD4 PFDN2 FLRT1 DSEL PDE4D AREL1 COQ5 SLC25A36 MRPS25 SMURF1 TRIAP1 NOC4L CALCB SGTB NPM1 VSIG10L HDAC1 RECQL FAIM DUSP28 HAAO C20orf96
NSA2 RBM7 ACSL3
